Organism: Homo sapiens
Source: Enrichr library LINCS L1000 Chem Pert
Set type: genes differentially expressed after treatment with a drug or compound
Resource: https://clue.io/

Up-regulated or higher (105):
- ABHD2 (abhydrolase domain containing 2, acylglycerol lipase)
- ABI2 (abl interactor 2)
- ADH5 (alcohol dehydrogenase 5 (class III), chi polypeptide)
- ADRA2A (adrenoceptor alpha 2A)
- ADRA2B (adrenoceptor alpha 2B)
- AGPAT5 (1-acylglycerol-3-phosphate O-acyltransferase 5)
- AMT (aminomethyltransferase)
- AMZ2 (archaelysin family metallopeptidase 2)
- ANK1 (ankyrin 1)
- ANP32A (acidic nuclear phosphoprotein 32 family member A)
- ANXA2P1 (annexin A2 pseudogene 1)
- ANXA2P2 (annexin A2 pseudogene 2)
- APBA1 (amyloid beta precursor protein binding family A member 1)
- APOBEC3A (apolipoprotein B mRNA editing enzyme catalytic subunit 3A)
- APOBEC3B (apolipoprotein B mRNA editing enzyme catalytic subunit 3B)
- APOE (apolipoprotein E)
- ARFIP1 (ARF interacting protein 1)
- ARHGAP12 (Rho GTPase activating protein 12)
- ARID5B (AT-rich interaction domain 5B)
- ARPC2 (actin related protein 2/3 complex subunit 2)
- ASB4 (ankyrin repeat and SOCS box containing 4)
- ATF5 (activating transcription factor 5)
- ATP5PF (ATP synthase peripheral stalk subunit F6)
- ATP6AP2 (ATPase H+ transporting accessory protein 2)
- BCAP29 (B cell receptor associated protein 29)
- BCL6 (BCL6 transcription repressor)
- BEND5 (BEN domain containing 5)
- BMAL1 (basic helix-loop-helix ARNT like 1)
- BTBD2 (BTB domain containing 2)
- BTF3P11 (basic transcription factor 3 pseudogene 11)
- BUB1 (BUB1 mitotic checkpoint serine/threonine kinase)
- C11orf71 (chromosome 11 open reading frame 71)
- CACNG5 (calcium voltage-gated channel auxiliary subunit gamma 5)
- CALU (calumenin)
- CASP6 (caspase 6)
- CBLL1 (Cbl proto-oncogene like 1)
- CCDC144A (coiled-coil domain containing 144A)
- CCDC25 (coiled-coil domain containing 25)
- CCDC59 (coiled-coil domain containing 59)
- CCNB2 (cyclin B2)
- CD58 (CD58 molecule)
- CERS4 (ceramide synthase 4)
- CGGBP1 (CGG triplet repeat binding protein 1)
- CHRNA2 (cholinergic receptor nicotinic alpha 2 subunit)
- CLDN18 (claudin 18)
- CNKSR1 (connector enhancer of kinase suppressor of Ras 1)
- CREBBP (CREB binding lysine acetyltransferase)
- CUL5 (cullin 5)
- CXCR6 (C-X-C motif chemokine receptor 6)
- CYP1A2 (cytochrome P450 family 1 subfamily A member 2)
- CYP39A1 (cytochrome P450 family 39 subfamily A member 1)
- CYTH1 (cytohesin 1)
- DDR2 (discoidin domain receptor tyrosine kinase 2)
- DNASE2 (deoxyribonuclease 2, lysosomal)
- DRD1 (dopamine receptor D1)
- EHD2 (EH domain containing 2)
- EIF3A (eukaryotic translation initiation factor 3 subunit A)
- ERAP1 (endoplasmic reticulum aminopeptidase 1)
- ESR1 (estrogen receptor 1)
- FLNA (filamin A)
- FLT1 (fms related receptor tyrosine kinase 1)
- FOXF1 (forkhead box F1)
- FRZB (frizzled related protein)
- GHRHR (growth hormone releasing hormone receptor)
- GNL3L (G protein nucleolar 3 like)
- GSTZ1 (glutathione S-transferase zeta 1)
- GTF2F1 (general transcription factor IIF subunit 1)
- GTF2H3 (general transcription factor IIH subunit 3)
- HMOX1 (heme oxygenase 1)
- HNRNPA3 (heterogeneous nuclear ribonucleoprotein A3)
- HS3ST3A1 (heparan sulfate-glucosamine 3-sulfotransferase 3A1)
- IKZF4 (IKAROS family zinc finger 4)
- IL21R (interleukin 21 receptor)
- KBTBD11 (kelch repeat and BTB domain containing 11)
- KLF3-AS1 (KLF3 antisense RNA 1)
- KRT4 (keratin 4)
- LAP3 (leucine aminopeptidase 3)
- LGI1 (leucine rich glioma inactivated 1)
- MOG (myelin oligodendrocyte glycoprotein)
- MTMR1 (myotubularin related protein 1)
- NOL3 (nucleolar protein 3)
- NPAS2 (neuronal PAS domain protein 2)
- NPHP4 (nephrocystin 4)
- NTRK2 (neurotrophic receptor tyrosine kinase 2)
- PKLR (pyruvate kinase L/R)
- PLS1 (plastin 1)
- PRCP (prolylcarboxypeptidase)
- PRDX1 (peroxiredoxin 1)
- PRR14 (proline rich 14)
- RAD50 (RAD50 double strand break repair protein)
- RASGRF1 (Ras protein specific guanine nucleotide releasing factor 1)
- RASGRP2 (RAS guanyl releasing protein 2)
- RRN3 (RNA polymerase I transcription factor RRN3)
- SIRT3 (sirtuin 3)
- SLC5A6 (solute carrier family 5 member 6)
- SMYD3 (SET and MYND domain containing 3)
- SORBS3 (sorbin and SH3 domain containing 3)
- TAF1A (TATA-box binding protein associated factor, RNA polymerase I subunit A)
- TCF12 (transcription factor 12)
- TIPARP (TCDD inducible poly(ADP-ribose) polymerase)
- TNK2 (tyrosine kinase non receptor 2)
- TRIM13 (tripartite motif containing 13)
- USP14 (ubiquitin specific peptidase 14)
- ZNF451 (zinc finger protein 451)
- ZNF813 (zinc finger protein 813)

Down-regulated or lower (124):
PNLIPRP2, NOS3, GABRR2, EPB41L1, DR1, ALX3, PPP2R5D, NR2F6, ADAM10, APAF1, NQO1, CLPTM1, FAM149A, ELF5, BFSP2, F7, BSPRY, FOLH1, ATP6V1D, NALF2, FAM149B1, ASAH1, AP4S1, EIF4EBP1, HDC,
ALOX12B, NPC1, DEPDC5, PAFAH1B3, ALOX12, CLN8, KIF14, GFI1B, PTPN13, PRR5, CCNC, LSM14A, PRPF18, BMP15, CARMIL1, XPNPEP2, AKT1, HSPG2, ZNHIT2, ARIH2, H3C11, AGL, CNGB3, CALY, ACOT13,
SH3BP5, CDC45, ADGRE3, MAPKAPK5, ASB1, CMAS, GABBR1, MVB12B, EPRS1, C6orf62, GNB3, TFDP1, DHRS9, ABCA6, LRP3, BRD3OS, CFLAR, ASTN1, PROS1, ZNHIT6, DBH, DDX27, CLINT1, CREB1, GNPDA1,
AGPAT4, GBA1LP, ZNF79, NTRK2, IL6ST, RALGDS, ALAD, ZNF783, ARHGAP35, EED, ITGB3, PMPCA, CLDN7, TGFBR2, EPHA3, HHLA1, ARL3, SNHG20, RARB, ATXN2L, GYPB, FUBP1, PPID, CDKN2D, LAGE3,
KLHL9, CD7, APOA1, OXCT1, CDH17, CPNE6, AQP1, JMJD6, CALU, GPX7, ST3GAL6, ATP2A3, GATA3, CIAO3, HAL, ASPHD1, GORASP2, BCAT1, ZMIZ1, ABCA5, NR3C1, AMBRA1, DUSP3, CYP3A43

Gene set: CPC017 A549 24H-mometasone furoate-10.0
